# STAT1 (DataSet_04_022)

Organism: Homo sapiens
Source: KnockTF
Method: differential expression after knockdown or knockout of a transcription factor or cofactor; direction is not given

Most changed genes, in the source's order (500):
SHROOM3 IHO1 CNTN2 KLK3 ELAVL3 TRIM50 SLC23A1 UST ADAMTS2 NOVA1 CNTNAP3 SHBG ATP2C2 ADAMTS12 PCYT1B FBXO16 LCT NPR1 ITGAL MAN1C1 ZBTB16 SLC22A11 AUTS2 ADCY4 SLC1A6
PCNX2 PLA2G2F ABCG4 NAV2 THSD4 ENPP7 ABCB11 DSP PSD3 HTR2B AQP7 ZNF470 KIRREL3 GRM6 SIPA1L2 STK33 NLRP3 OR1D2 APCDD1L NLRP7 SECTM1 PLEKHG1 BNC2 NLRP5 ARHGEF15
ZNF462 CRX SLC9A7 KANK4 PRSS36 ZBTB20 FAM3B SLC16A11 PGLYRP2 SORBS2 BEND4 NLRP12 TMTC1 CABP1 LILRB4 HNF1A KLHDC7A ZNF880 IFI44L FER1L5 COL5A1 CD96 VWA3A EDA2R KCNE1
HTR1D FRMD4B LILRB3 TNNT2 MATN2 SLC2A6 CGB7 NRXN1 OLFML2A LAMC3 SRPX2 NWD1 ZNF727 NOX5 ROR1 ACMSD ADAM30 SCN1A LHFPL4 NLRX1 OR7G2 GPR4 OR11G2 SPATA31J1 TRPV3
MGLL VCAN RBFOX3 PKD1L2 MNX1 RPGRIP1 ST18 MEFV SPOCK1 CLDN2 LTF EFR3B GRM4 MOBP FGF23 FGD2 OTOP2 OR2AG1 TMEM37 NRXN3 KLRG2 RNF186 SAG EPHA1 LAMA3
SLC6A4 MYL11 DCX SLC4A4 LMX1B CLDN19 TACC2 TEX12 TRAF1 ABCG5 GDNF KCNJ5-AS1 RAD21L1 CPLX4 HUNK ARHGEF10L RGR FAM20C TTC23L GCNT1 HES2 KIAA1217 CLEC10A PCDH15 FRMPD2
YBX2 OTOA ELN MYBPC2 TMEM35A EPHA2 PTGER4 CHST6 NRXN2 CSDC2 MYO16 BEAN1 YAP1 DOCK5 UTF1 DBIL5P ADCYAP1R1 EFNB3 IL17C CLMN PDE7B LDOC1 VASH2 PTX4 PPP1R1B
PLA2G3 RBFOX1 PLB1 SVIL ASCL1 NFAM1 MAP2 SCN11A GAB4 SARDH OR4D9 LILRB5 LOC401127 EPHB2 ACTA1 TMEM130 TNFRSF25 SULT4A1 GDAP1 SCNN1A MUC16 LAMA2 APOC2 TLR5 GAS7
PYHIN1 S1PR5 CDHR2 PTPRE RBM11 C16orf46 SYCP3 ARK2C CCT8L2 CTHRC1 SH3D19 FRMD5 SCRT2 GREB1L WNT4 MRAS RASAL3 EFNA5 HAVCR2 GPR179 TTC22 ALDH3A2 OSM RP1 DPT
HSFX1 UBQLNL PRSS55 WNK3 RDH12 STRC PATJ SLC25A2 CAMK2B NRP2 TEKTIP1 AVPR2 CD4 ABCG8 PHLDB2 OR10H1 SLC5A5 OVGP1 CHRNE CHRFAM7A SEMA5B C1QTNF5 ITK SLC6A1 GABRG2
TRIM72 LSAMP LUZP2 LRIG1 ZNF223 C10orf67 PLXDC1 LEP MMP11 DLGAP1 ZNF527 HEG1 SULT2B1 FMO1 BLNK PHEX SLC7A7 ZNF354C OR56A1 TBC1D30 RFX4 CACNG8 SPATA21 LOXL1 F10
ESR1 PLSCR4 CRIP3 FAAH2 BARX2 KIR3DX1 TNFSF15 SLC4A5 CAPN8 RBMS1 SLC17A8 CCNJL OPRM1 OR14J1 C2orf78 TMEM221 RAP1GAP2 ELF3 ABCC3 OXCT2 CREB5 LAX1 PHKG1 ART5 ZNF541
BTN1A1 PRDM16 PSD2 DCDC2 SHANK2 KCNV1 SCARA5 MARCKS SLC1A2 MYOZ1 NOD2 C2orf15 FCN3 TRIM29 C20orf144 C6orf132 GRID1 ZNF573 MEGF11 ZNF418 ZC3H11D ACKR5 EBF2 SLC5A10 KNDC1
RXFP4 KIAA1671 PRR4 LCN12 TIAM1 FIBCD1 RNF183 TGFBI CCL26 GBP3 CLEC18C INCA1 DBIL5P2 NIBAN3 SYNE1 PRRG3 CHL1 FCRL3 BNC1 CES4A GRIN1 GSTO2 WFDC1 NRG1 FCGBP
OR51I2 TTLL10 OR2A25 DOC2A KATNAL2 SV2C TBX3 ZNF85 CASP4 SSPN OR2G6 GLDC CYP27C1 OR8G1 GRAMD1B CYP4F3 CLEC17A SOX7 CD247 GATA3 FGD5 TBC1D16 OR7C1 SHE OR6Y1
IFFO2 OR2Z1 OR8S1 TMEM139 CACNB2 MOGAT3 NRP1 FAM86B2 PYY2 FAM138E PEG10 LMOD2 SLC4A9 OR5A1 PTK6 PDE6A CCDC191 PLCB4 RGPD5 FRMD3 GRHL2 OR2L1P CALML6 TMEM105 CARD14
TNFRSF11A MEST MYOT APOF SASH3 RIN2 SOX13 C16orf86 BCAS3 TULP2 IL15 RAPGEF4 APBA1 FGF12 TUBA3E NFASC ZNF454 ZC3H12D KCNH8 PRELP ZNF471 ETV2 CRYAB TEKT5 COBLL1
DPP10 SRRM3 BEST2 SPATA22 FUT6 PARD3B MYADML2 CDHR4 RAB36 ACTN2 HLA-DPA1 FAT2 CPM MYO10 GPR84 RHOB GNAI1 SACK1E SPP1 GPR83 PROK1 BEST3 CFB CD3D HPCAL4
OR2C3 PCA3 ANXA8 CASK CTRC IL17RE SLC38A11 TRIM22 ITGB1BP2 PRAM1 MUC17 LZTS1 ABLIM1 B4GALT6 DPP6 FCGR1BP COLQ ADAP1 MEF2B CRISPLD2 SCRT1 JSRP1 FLJ44511 COX6B2 SLC5A9
PLVAP HOXC4 SOX9 LRRTM2 NPNT SLFN11 ZNF536 NEURL1B EMX2OS ZSCAN1 KIF19 NPM1 RND1 OR1I1 FFAR2 SYNPO DTNA REN AKT3 OR4D1 FRMD6 ARHGEF17 ZDHHC1 ETS1 KCNJ2
